Organism: Homo sapiens
Source: Harmonizome dataset LINCS L1000 CMAP Signatures of Differentially Expressed Genes for Small Molecules
Set type: small molecule perturbation
Association: gene-small molecule associations by differential expression of gene following small molecule perturbation
Measurement: gene expression by L1000 assay

Increased expression (36):
- H2BC5 (H2B clustered histone 5)
- H2AC8 (H2A clustered histone 8)
- H2BC8 (H2B clustered histone 8)
- WT1 (WT1 transcription factor)
- G0S2 (G0/G1 switch 2)
- H1-2 (H1.2 linker histone, cluster member)
- CA2 (carbonic anhydrase 2)
- H4C8 (H4 clustered histone 8)
- 1060P11.3
- ZW10 (zw10 kinetochore protein)
- THBS1 (thrombospondin 1)
- SRGN (serglycin)
- H3C10 (H3 clustered histone 10)
- H2BC12L (H2B clustered histone 12 like)
- CADM1 (cell adhesion molecule 1)
- H2BC12 (H2B clustered histone 12)
- RGCC (regulator of cell cycle)
- FN1 (fibronectin 1)
- PRUNE2 (prune homolog 2 with BCH domain)
- TSPAN7 (tetraspanin 7)
- HLA-DRA (major histocompatibility complex, class II, DR alpha)
- TGFBI (transforming growth factor beta induced)
- HMGCS1 (3-hydroxy-3-methylglutaryl-CoA synthase 1)
- MAOA (monoamine oxidase A)
- HLA-DQA1 (major histocompatibility complex, class II, DQ alpha 1)
- NTRK2 (neurotrophic receptor tyrosine kinase 2)
- MCOLN1 (mucolipin TRP cation channel 1)
- H2BC7 (H2B clustered histone 7)
- A2M (alpha-2-macroglobulin)
- TIMP3 (TIMP metallopeptidase inhibitor 3)
- SQOR (sulfide quinone oxidoreductase)
- H2AC6 (H2A clustered histone 6)
- PDE2A (phosphodiesterase 2A)
- TPST2 (tyrosylprotein sulfotransferase 2)
- CLIC5 (CLIC family member 5)
- ENO2 (enolase 2)

Decreased expression (36):
- NQO1 (NAD(P)H quinone dehydrogenase 1)
- AUTS2 (activator of transcription and developmental regulator AUTS2)
- PSCA (prostate stem cell antigen)
- WFDC2 (WAP four-disulfide core domain 2)
- CSGALNACT1 (chondroitin sulfate N-acetylgalactosaminyltransferase 1)
- MLPH (melanophilin)
- HES1 (hes family bHLH transcription factor 1)
- TNFAIP6 (TNF alpha induced protein 6)
- IGFBP6 (insulin like growth factor binding protein 6)
- TGFB3 (transforming growth factor beta 3)
- AKR1C2 (aldo-keto reductase family 1 member C2)
- MUC5AC (mucin 5AC, oligomeric mucus/gel-forming)
- CA12 (carbonic anhydrase 12)
- TPD52L1 (TPD52 like 1)
- SPDEF (SAM pointed domain containing ETS transcription factor)
- NKX3-1 (NK3 homeobox 1)
- AKR1C1 (aldo-keto reductase family 1 member C1)
- CRISP3 (cysteine rich secretory protein 3)
- SATB1 (SATB homeobox 1)
- TSPAN8 (tetraspanin 8)
- SNRPB (small nuclear ribonucleoprotein polypeptides B and B1)
- TCN1 (transcobalamin 1)
- CLU (clusterin)
- TRIP6 (thyroid hormone receptor interactor 6)
- RPS11 (ribosomal protein S11)
- TUSC3 (tumor suppressor candidate 3)
- GPM6B (glycoprotein M6B)
- RHOBTB3 (Rho related BTB domain containing 3)
- GOLM1 (golgi membrane protein 1)
- MUC1 (mucin 1, cell surface associated)
- SNX7 (sorting nexin 7)
- HSPB8 (heat shock protein family B (small) member 8)
- LRRC17 (leucine rich repeat containing 17)
- MBP (myelin basic protein)
- AGR2 (anterior gradient 2, protein disulphide isomerase family member)
- ABCA8 (ATP binding cassette subfamily A member 8)

Gene set: BRD-K22385716_-666_MCF7_6.0_h_10.0_um
